valproic acid-6969
Homo sapiens, Harmonizome dataset CMAP Signatures of Differentially Expressed Genes for Small Molecules

Set type: small molecule perturbation
Association: gene-small molecule associations by differential expression of gene following small molecule perturbation
Measurement: gene expression by microarray

Increased expression (100):
GLS2, PKD1L1-AS1, GEMIN7, SP2, DDR1-DT, TTC28, BICRA, WNT1, KIF13B, GNG7, SEMA4A, HTR6, URB1, HIPK2, RPS6KA2, GLYR1, H2BC17, TBC1D22A, IKBKE, LRRC40, KMT5A, SLC9A8, SLC12A5, NDST1, CASP8,
SIKE1, MAGOH2P, CDON, EDA, ANKMY1, BTN2A2, HLA-A, GPT, UTY, MYO10, FZR1, RUNX1, RAB36, ANKRD36, GSK3A, DPYSL4, CDH10, ZNF654, JRK, SIPA1, MIP, TTC9, AURKA, ADAM22, KRT19P2,
SNCG, PTPRN, ARL2BP, NCKAP1, FBXL8, EIF2S2, CHD3, AK2, HYI, MAP4, ATF6B, CBFA2T2, COL10A1, ESR1, SGCB, RUNDC3B, RDH11, MVD, CCDC28B, OPTN, CASP2, DGAT1, BGN, MAPT, DIO2,
TAF4B, INPP4A, FUT4, CYLD, NAV2, MYL6, SIRT4, DRD2, MAP4K2, LAMC3, ELOVL5, GPR153, ACYP1, ADGRL1, ENTPD4, CD6, NFIB, MTA1, IFNAR1, GAMT, ATN1, ZMAT5, ZNF783, ZFX, PIP5K1C

Decreased expression (99):
- RIPK4 (receptor interacting serine/threonine kinase 4)
- RNASEL (ribonuclease L)
- FIRRM (FIGNL1 interacting regulator of recombination and mitosis)
- FAAP24 (FA core complex associated protein 24)
- VPS54 (VPS54 subunit of GARP complex)
- BACE1 (beta-secretase 1)
- IRF2 (interferon regulatory factor 2)
- DCUN1D2 (defective in cullin neddylation 1 domain containing 2)
- MED24 (mediator complex subunit 24)
- TMEM184C (transmembrane protein 184C)
- YEATS2 (YEATS domain containing 2)
- MACO1 (macoilin 1)
- ASPSCR1 (ASPSCR1 tether for SLC2A4, UBX domain containing)
- MBIP (MAP3K12 binding inhibitory protein 1)
- RAB5B (RAB5B, member RAS oncogene family)
- METTL16 (methyltransferase 16, RNA N6-adenosine)
- DEAF1 (DEAF1 transcription factor)
- POLH (DNA polymerase eta)
- OTUD3 (OTU deubiquitinase 3)
- DDIT3 (DNA damage inducible transcript 3)
- EFHD2 (EF-hand domain family member D2)
- ZNF211 (zinc finger protein 211)
- ZNF552 (zinc finger protein 552)
- ARHGAP45 (Rho GTPase activating protein 45)
- CTDSP1 (CTD small phosphatase 1)
- CNP (2',3'-cyclic nucleotide 3' phosphodiesterase)
- BPGM (bisphosphoglycerate mutase)
- RNF31 (ring finger protein 31)
- JMJD4 (jumonji domain containing 4)
- CWF19L1 (CWF19 like cell cycle control factor 1)
- CLSPN (claspin)
- RPL13P5 (ribosomal protein L13 pseudogene 5)
- FAM114A2 (family with sequence similarity 114 member A2)
- ZNF8 (zinc finger protein 8)
- ZNF280D (zinc finger protein 280D)
- SLC46A3 (solute carrier family 46 member 3)
- GNB1L (G protein subunit beta 1 like)
- SLC36A1 (solute carrier family 36 member 1)
- TGDS (TDP-glucose 4,6-dehydratase)
- TRIP10 (thyroid hormone receptor interactor 10)
- C3orf52 (chromosome 3 open reading frame 52)
- ITGA2 (integrin subunit alpha 2)
- ANKEF1 (ankyrin repeat and EF-hand domain containing 1)
- MYH9 (myosin heavy chain 9)
- SARS2 (seryl-tRNA synthetase 2, mitochondrial)
- KCNS3 (potassium voltage-gated channel modifier subfamily S member 3)
- DOCK1 (dedicator of cytokinesis 1)
- DNAJC13 (DnaJ heat shock protein family (Hsp40) member C13)
- SUV39H2 (SUV39H2 histone lysine methyltransferase)
- PPP4R3B (protein phosphatase 4 regulatory subunit 3B)
- TPRA1 (transmembrane protein adipocyte associated 1)
- FUZ (fuzzy planar cell polarity protein)
- NRGN (neurogranin)
- THAP1 (THAP domain containing 1)
- PLD3 (phospholipase D family member 3)
- KAT2A (lysine acetyltransferase 2A)
- URM1 (ubiquitin related modifier 1)
- CEBPZ (CCAAT enhancer binding protein zeta)
- DDX54 (DEAD-box helicase 54)
- MPI (mannose phosphate isomerase)
- FA2H (fatty acid 2-hydroxylase)
- MFSD12 (major facilitator superfamily domain containing 12)
- XKR8 (XK related 8)
- SLC9A1 (solute carrier family 9 member A1)
- ZNF254 (zinc finger protein 254)
- KATNIP (katanin interacting protein)
- SIRAL2 (SIR2 antiphage like 2)
- CFD (complement factor D)
- IMPDH1 (inosine monophosphate dehydrogenase 1)
- GLCE (glucuronic acid epimerase)
- ITPRID2 (ITPR interacting domain containing 2)
- MAPK12 (mitogen-activated protein kinase 12)
- TDRD7 (tudor domain containing 7)
- NDRG1 (N-myc downstream regulated 1)
- FHOD1 (formin homology 2 domain containing 1)
- DAPP1 (dual adaptor of phosphotyrosine and 3-phosphoinositides 1)
- DENND4B (DENN domain containing 4B)
- AKTIP (AKT interacting protein)
- VGF (VGF nerve growth factor inducible)
- BAK1 (BCL2 antagonist/killer 1)
- HAUS6 (HAUS augmin like complex subunit 6)
- PTTG3P (pituitary tumor-transforming 3, pseudogene)
- FOSL1 (FOS like 1, AP-1 transcription factor subunit)
- PGP (phosphoglycolate phosphatase)
- ARHGAP5 (Rho GTPase activating protein 5)
- CBX7 (chromobox 7)
- LZTR1 (leucine zipper like post translational regulator 1)
- ARMC7 (armadillo repeat containing 7)
- ENTPD5 (ectonucleoside triphosphate diphosphohydrolase 5)
- KLHL36 (kelch like family member 36)
- TRIM25 (tripartite motif containing 25)
- ARRB2 (arrestin beta 2)
- WBP2 (WW domain binding protein 2)
- SPRYD7 (SPRY domain containing 7)
- AGO3 (argonaute RISC catalytic component 3)
- MXD3 (MAX dimerization protein 3)
- TRMU (tRNA mitochondrial 2-thiouridylase)
- SERPINA3 (serpin family A member 3)
- TIMM50 (translocase of inner mitochondrial membrane 50)
